Organism: Homo sapiens
Source: Enrichr library LINCS L1000 Chem Pert
Set type: genes differentially expressed after treatment with a drug or compound
Resource: https://clue.io/

Up-regulated or higher (68):
- ADCY2 (adenylate cyclase 2)
- ADD3 (adducin 3)
- ADH5 (alcohol dehydrogenase 5 (class III), chi polypeptide)
- ALDH3A2 (aldehyde dehydrogenase 3 family member A2)
- ANO1 (anoctamin 1)
- APPBP2 (amyloid beta precursor protein binding protein 2)
- ARL4A (ARF like GTPase 4A)
- ATXN2L (ataxin 2 like)
- BAG4 (BAG cochaperone 4)
- C2CD5 (C2 calcium dependent domain containing 5)
- CACNA1I (calcium voltage-gated channel subunit alpha1 I)
- CAPRIN1 (cell cycle associated protein 1)
- CBLL1 (Cbl proto-oncogene like 1)
- CD40 (CD40 molecule)
- CDH15 (cadherin 15)
- CDHR1 (cadherin related family member 1)
- CDKN2D (cyclin dependent kinase inhibitor 2D)
- CEP72 (centrosomal protein 72)
- CHRNA9 (cholinergic receptor nicotinic alpha 9 subunit)
- COLQ (collagen like tail subunit of asymmetric acetylcholinesterase)
- CRBN (cereblon)
- CYP2J2 (cytochrome P450 family 2 subfamily J member 2)
- CYP2W1 (cytochrome P450 family 2 subfamily W member 1)
- DDX4 (DEAD-box helicase 4)
- DICER1 (dicer 1, ribonuclease III)
- DPT (dermatopontin)
- EDA2R (ectodysplasin A2 receptor)
- ELAVL2 (ELAV like RNA binding protein 2)
- ENC1 (ectodermal-neural cortex 1)
- ERG28 (ergosterol biosynthesis 28 homolog)
- ERGIC3 (ERGIC and golgi 3)
- ERLIN1 (ER lipid raft associated 1)
- FGF14 (fibroblast growth factor 14)
- FOXC2 (forkhead box C2)
- GAA (alpha glucosidase)
- GABRB3 (gamma-aminobutyric acid type A receptor subunit beta3)
- GPD2 (glycerol-3-phosphate dehydrogenase 2)
- GULP1 (GULP PTB domain containing engulfment adaptor 1)
- HOMER2 (homer scaffold protein 2)
- HSP90B1 (heat shock protein 90 beta family member 1)
- JUN (Jun proto-oncogene, AP-1 transcription factor subunit)
- MELK (maternal embryonic leucine zipper kinase)
- NFATC4 (nuclear factor of activated T cells 4)
- NPRL3 (NPR3 like, GATOR1 complex subunit)
- NTRK2 (neurotrophic receptor tyrosine kinase 2)
- PIGB (phosphatidylinositol glycan anchor biosynthesis class B)
- PLXNA1 (plexin A1)
- PTK2B (protein tyrosine kinase 2 beta)
- PTPN22 (protein tyrosine phosphatase non-receptor type 22)
- RBM15B (RNA binding motif protein 15B)
- RFPL2 (ret finger protein like 2)
- RGS5 (regulator of G protein signaling 5)
- RRP8 (ribosomal RNA processing 8)
- SIKE1 (suppressor of IKBKE 1)
- SLC22A1 (solute carrier family 22 member 1)
- SLC38A7 (solute carrier family 38 member 7)
- SLC3A2 (solute carrier family 3 member 2)
- SOS2 (SOS Ras/Rho guanine nucleotide exchange factor 2)
- STX1A (syntaxin 1A)
- STXBP1 (syntaxin binding protein 1)
- STXBP2 (syntaxin binding protein 2)
- SYNGR3 (synaptogyrin 3)
- TCERG1 (transcription elongation regulator 1)
- TRAPPC3 (trafficking protein particle complex subunit 3)
- TRIM13 (tripartite motif containing 13)
- TRPM3 (transient receptor potential cation channel subfamily M member 3)
- WNT7A (Wnt family member 7A)
- WSB2 (WD repeat and SOCS box containing 2)

Down-regulated or lower (39):
ACAA2, ACOX1, AFF3, ALOX5, ARHGAP28, ARL1, ATP5PO, BCL6, CACNG2, CAPNS1, CD63, CLUL1, CNOT4, CPOX, CYP1A2, CYP3A4, DDX3X, DFFB, DIO1, DTNA, DUSP7, DYNLL1, EED, EID1, GMDS,
GPR135, HAVCR1, HIF3A, HMBS, HNRNPH2, MAPKAPK2, MBNL1, MEAK7, NR4A2, NUS1P3, RECK, SKP1, SMNDC1, TUBB6

Gene list: CPC001 VCAP 6H-cucurbitacin i-10.0
